Organism: Homo sapiens
Source: Harmonizome dataset LINCS L1000 CMAP Signatures of Differentially Expressed Genes for Small Molecules
Set type: small molecule perturbation
Association: gene-small molecule associations by differential expression of gene following small molecule perturbation
Measurement: gene expression by L1000 assay

Increased expression (67):
- 1060P11.3
- AARS1 (alanyl-tRNA synthetase 1)
- ADAM10 (ADAM metallopeptidase domain 10)
- ASNS (asparagine synthetase (glutamine-hydrolyzing))
- ATF4 (activating transcription factor 4)
- BEX1 (brain expressed X-linked 1)
- CARS1 (cysteinyl-tRNA synthetase 1)
- CBS (cystathionine beta-synthase)
- CCDC92 (coiled-coil domain containing 92)
- CEBPG (CCAAT enhancer binding protein gamma)
- CHAC1 (ChaC glutathione specific gamma-glutamylcyclotransferase 1)
- CLIC4 (CLIC family member 4)
- CSTA (cystatin A)
- CTH (cystathionine gamma-lyase)
- DDIT3 (DNA damage inducible transcript 3)
- DDIT4 (DNA damage inducible transcript 4)
- ENPP1 (ectonucleotide pyrophosphatase/phosphodiesterase 1)
- GARS1 (glycyl-tRNA synthetase 1)
- GDF15 (growth differentiation factor 15)
- GPX1 (glutathione peroxidase 1)
- GRB10 (growth factor receptor bound protein 10)
- H2AC6 (H2A clustered histone 6)
- H2BC5 (H2B clustered histone 5)
- HLA-DPA1 (major histocompatibility complex, class II, DP alpha 1)
- HMOX1 (heme oxygenase 1)
- IARS1 (isoleucyl-tRNA synthetase 1)
- JAG1 (jagged canonical Notch ligand 1)
- LMO4 (LIM domain only 4)
- LXN (latexin)
- MICALL1 (MICAL like 1)
- MTHFD2 (methylenetetrahydrofolate dehydrogenase (NADP+ dependent) 2, methenyltetrahydrofolate cyclohydrolase)
- NARS1 (asparaginyl-tRNA synthetase 1)
- NFATC3 (nuclear factor of activated T cells 3)
- NIBAN1 (niban apoptosis regulator 1)
- NUPR1 (nuclear protein 1, transcriptional regulator)
- PCK2 (phosphoenolpyruvate carboxykinase 2, mitochondrial)
- PHGDH (phosphoglycerate dehydrogenase)
- PLAC8 (placenta associated 8)
- PMAIP1 (phorbol-12-myristate-13-acetate-induced protein 1)
- PROM1 (prominin 1)
- PRUNE2 (prune homolog 2 with BCH domain)
- PSAT1 (phosphoserine aminotransferase 1)
- PSPH (phosphoserine phosphatase)
- PYCR1 (pyrroline-5-carboxylate reductase 1)
- RAB13 (RAB13, member RAS oncogene family)
- RPS11 (ribosomal protein S11)
- SARS1 (seryl-tRNA synthetase 1)
- SH3YL1 (SH3 and SYLF domain containing 1)
- SHMT2 (serine hydroxymethyltransferase 2)
- SLC1A4 (solute carrier family 1 member 4)
- SLC27A3 (solute carrier family 27 member 3)
- SLC38A2 (solute carrier family 38 member 2)
- SLC7A1 (solute carrier family 7 member 1)
- SLC7A11 (solute carrier family 7 member 11)
- SLC7A5 (solute carrier family 7 member 5)
- SNHG32 (small nucleolar RNA host gene 32)
- SOCS2 (suppressor of cytokine signaling 2)
- STEAP1 (STEAP family member 1)
- STK10 (serine/threonine kinase 10)
- SVIL (supervillin)
- TARS1 (threonyl-tRNA synthetase 1)
- TCEA1 (transcription elongation factor A1)
- TSC22D3 (TSC22 domain family member 3)
- TSPAN4 (tetraspanin 4)
- XPOT (exportin for tRNA)
- XYLT1 (xylosyltransferase 1)
- YARS1 (tyrosyl-tRNA synthetase 1)

Decreased expression (35):
ADRB2, COQ8A, PTGER4, PPIF, SCD, CD24, MYB, BACE2, RHOBTB3, SPAG4, GRAMD2B, CXCL8, HP, CPM, SESN1, IL1B, FBLN1, INSIG1, ANOS1, LGALS3BP, SFTPC, CTSZ, ETV1, TFRC, TSPAN7,
CFLAR, MAN1A1, SPP1, ACLY, CADM1, WNT5A, SOD2, PLOD2, ABCC5, BMP4

Set: BRD-K85606544_neratinib_PC3_24_h_3.33_um
